Organism: Mus musculus
Source: Enrichr library RNAseq Automatic GEO Signatures Mouse
Set type: genes differentially expressed between conditions of a GEO RNA-seq study

Up-regulated or higher (250):
2310009B15Rik Abcc8 Actr3 Adgrb2 Adipor1 Adm Adsl Aimp1 Anp32b Arhgap33 Arl8a Arpc1b Arvcf Aspm Atp1a3 Atp2b4 Atp5if1 Atp5mc1 Atxn7l2 Bex1 Bhlhe41 Blvrb Ca4 Ca8 Cadm4
Camsap2 Cbln1 Ccnt2 Cdc73 Cdhr4 Chrd Ciart Clasp1 Cpne7 Cpt1b Crabp1 Crmp1 Dact3 Dars1 Dbi Dbil5 Ddx18 Ddx21 Ddx4 Ddx59 Dennd1b Des Dgat2 Dgcr6 Disp3
Dnmt3a Dynlt1b Dyrk3 E4f1 Ece1 Ecel1 Elf3 Epb41l5 Eps8l2 Espn Esx1 Exosc2 Fabp5 Fads2 Fam3c Fbl Fblim1 Fbxo21 Fgf17 Fgg Fkbp10 Flnc Fmnl1 Foxj3 Fth1
Fubp1 Gab1 Gabarapl1 Gadd45b Galk1 Gap43 Gdap1l1 Gemin2 Gli2 Glipr2 Glrx2 Gm10146 Gm10241 Gm10401 Gm10709 Gm11249 Gm12322 Gm14018 Gm14036 Gm5786 Gm7536 Gm7666 Gm9843 Gramd1a Grb14
Grid2ip H2-Q4 H2-Q7 Hint1 Hk1 Hmgn2-ps1 Hmox1 Hnrnph3 Homer2 Hpn Hspa1a Hyou1 Igtp Inava Inhbb Insig2 Isyna1 Jag2 Jph3 Kif14 Kif1a Kif21b Klhl12 Lama3 Lamb1
Ldhb Lef1 Lin28a Lrp2 Lyar Map7d2 Mapkapk2 Mcm6 Mdp1 Meioc Mpdz Mrpl13 Mvd Myl9 Myrf Ndufb4 Ndufs5 Nek7 Nifk Nle1 Nlrp4a Noc2l Nr1d1 Nr2c2ap Nr5a2
Nucleolin Nupr1 Otud3 Pabpc4 Pabpn1 Padi3 Pagr1b Paqr9 Pcbp4 Pck2 Pdlim7 Pea15a Pfkfb2 Phgdh Pim2 Pnn Ppp1r12b Ppp1r15b Prdx6 Prmt7 Prps1 Psat1 Ptpn4 Ptpru R3hdm1
Ralb Rasgrp2 Rbbp5 Rbm15 Rbm22 Rbpms2 Rcn3 RP23-179K7.3 RP23-354L15.1 RP23-74O12.8 Rpl13a Rpl14 Rpl15-ps6 Rpl17 Rpl18 Rpl26 Rpl27 Rpl27a Rpl31-ps8 Rplp2 Rps12l1 Rps16-ps2 Rps3 Rps5 Rragb
Rrp9 Serinc2 Sf3a1 Sfrp5 Slc25a1 Slc30a3 Slc38a4 Slit2 Sms-ps Snhg16 Snrpd2 Snrpe Srm Srsf9 Steap3 Stmn2 Tagln Tdrd12 Tead2 Thbs3 Thy1 Timm17a Tmc7 Tmem11 Tmem177
Tmem201 Tmem37 Tmem9 Tmx4 Tns4 Tpm2 Trank1 Tsn Tspan4 Tub Tubb3 Ubap1l Ube2t Ubxn4 Uchl1 Upp1 Uqcrq Utf1 Vegfa Vstm2l Ybx3 Zbtb41 Zcwpw1 Zfas1 Zfp281

Down-regulated or lower (250):
1600012H06Rik, 2410137M14Rik, 9930111J21Rik1, Abcb1a, Abcc5, Acad11, Acox3, Acsbg3, Adgrg6, Adgrl2, Adi1, Afap1l2, Ahnak, Aire, Akap7, Akr1b1, Als2, Amph, Anxa2, Anxa3, Ap1s2, Arhgap32, Arhgap44, Arhgef28, Atg13,
Atp6-ps, Bbs9, BC021614, Bora, C1galt1, Camk1d, Camk2n1, Capn2, Card6, Ccdc150, Cd24a, Cds2, Ceacam20, Cfap20dc, Ckap4, Cln5, Clstn1, Clybl, Cmah, Cpne1, Cul4a, Cyb5rl, Dab1, Dgkk, Dhtkd1,
Dnah8, Dnajc13, Dppa2, Dppa5a, Dsg2, Dysf, Dzip3, Ebf1, Eif1ad3, Ell2, Elovl6, Emp1, Epb41l4a, F2r, Fam25a, Fbxo10, Fbxo15, Fntb, G430049J08Rik, Garem1, Glmp, Glrx, Gm10222, Gm12397, GM13225,
Gm17131, Gm28438, Gm42927, Gm43540, Gm4735, Gm5134, Gm650, Gm6863, Gm7889, Gm8203, Gng2, Gnpda1, Gpa33, Grik3, H2-Eb1, H2-M5, H2-M6-ps, H2bc23, Hnf4a, Hopx, Id1, Igsf23, Il6st, Impa1, Inpp5d,
Itgb3, Itgb3bp, Jam2, Kat2b, Kbtbd11, Kirrel1, Klf5, Klhl13, L1td1, Lamp1, Lefty2, Lemd1, Lgals8, Lrrc2, Lrrc31, Ly75, Magi3, Manba, Map4k3, Mapt, Marveld1, Meis2, Metap1d, Mettl8, Mlh3,
Mme, Mmrn2, Mgat2, Morc1, Mpp7, Mpv17, Mras, Mrc1, Msln, mt-Co3, mt-Cytb, mt-Nd4, Mtmr1, Myh7b, Myl4, Myof, Naa35, Nat8f4, Natd1, Niban1, Nlrp9b, Notum, Nudt12, Oas2, Ooep,
Ovgp1, Pakap, Paqr8, Pcx, Pdcd6ip, Pdzd2, Pepf, Phf11d, Pik3cb, Pik3r4, Pla2g5, Plekhh1, Plod1, Pmel, Pnma5, Pnp2, Ppih, Ppp1r9a, Pramel13, Pkd2, Prnd, Pros1, Prss35, Psd4, Ptgr3,
Ptpn22, Rex2, Rin3, Rmi1, RP23-41B18.5, Rpl10-ps1, Sanbr, Sat1, Satb2, Sec14l2, Septin1, Serpinb6c, Spp1, Sh3tc1, Sir2l1, Slc13a5, Slc15a1, Slc17a9, Slc1a1, Slc30a9, Slc35f6, Slc44a1, Slc4a5, Snap29, Sned1,
Snx1, Snx25, Sp110-ps1, Spata31d1a, Spata31d1b, Spata6, Add1, St6galnac3, Stag3, Stk38, Styxl2, Sult4a1, Tasor, Tbc1d13, Tcl1, Tcte2, Tet2, Tle4, Tmem127, Tmem260, Tmem263, Tmem40, Tmem72, Tmprss13, Tnfrsf21,
Tns3, Top2b, Trim2, Tubgcp3, Twf1, Ubash3a, Ubd, Ulbp1, Unc80, Usf3, Vps41, Vps8, Vta1, Xaf1, Zbtb38, Zdbf2, Zfp229, Zfp57, Zfp600, Zfp62, Zfp704, Zfp729a, Zfp781b, Zfp980, Zscan4e

Gene set: Foxj3 Zbtb18 Stable Es GSE61748 1
Study: GSE61748
